Gene set: AD-52-UZ45_10uM
Species: Homo sapiens
Database: Harmonizome dataset NIBR DRUG-seq U2OS MoA Box Gene Expression Profiles
Description: Dose=10uM, Chemokine CCR2 (MCP-1 Receptor) Antagonists;Chemokine CCR5 Antagonists targeting CCR5, CCR2 (Novartis)
Set type: drug perturbation
Association: gene-drug perturbation associations by differential expression of gene following drug perturbation
Measurement: gene expression by RNA-seq

Increased expression (268):
UPP1, MT2A, NONO, ITM2C, ATP6V0B, SQSTM1, NNMT, CD63, TRIB3, SCD, FTH1, ATF4, DDIT4, HMGA1, RNF145, SLC3A2, GSTO1, EIF4EBP1, FDPS, VGF, TGM2, DHCR7, SH3D19, MFSD2B, AVPI1,
GRINA, FADS2, FAU, GDF15, IL18, DMKN, GLRX, NUPR1, HMOX1, TMEM147, RPL19, BLVRB, INSL4, ETV4, SDC4, HS1BP3, CCL3, SNU13, CIB1, KIFC3, MVD, UBC, SPNS1, PLPP2, RPL31,
AUP1, S100A6, NT5DC2, FDFT1, RBCK1, RPS2, TIMP1, TPSB2, GALE, SIGMAR1, SNRPD2, ITGB5, RNF181, RPSA, ERG28, FASN, PSMB3, MMP3, NOP53, ZNF114, PSMA7, FTL, BEST1, TMBIM1, PFDN2,
YDJC, ALG3, RPL37, CYSTM1, NPC2, MORF4L2, ABHD14B, LINC02762, NME1, SLC52A2, SAA2, SHANK3, SMAGP, RPL37A, TXNL4B, LRRC75A, CTSB, RPS18, KISS1, ZNF593, MAPKAPK3, ALDOC, YIF1A, WDR74, PHC2,
VEGFB, EXTL3, RPL35A, SLC1A5, RNASEK, CPNE7, LAMA1, PTGES3L-AARSD1, CNPY2, RACK1, NOP16, TMEM208, TOM1, NEDD4L, DCBLD2, RPL38, SSR3, MRPL36, SP140, SOD2, SCG5, MAFG, YWHAB, PRDX5, TMEM97,
ISG20, APEH, RPS25, TMSB10, RPS19BP1, TM4SF1, MRNIP, SHISA5, GRN, DNMBP, RHOF, LRRFIP1, LTBR, DHCR24, TTC9B, COPRS, ESRRA, ECI1, C11orf86, VAC14, CST7, AKR1A1, DCDC2C, TNIP1, PFN1,
SH2D5, FAHD2A, FOSL1, EEF1AKMT4, VAT1, RPL18A, EGFL7, SLC20A1, IL24, CUTA, ATP5ME, DHX37, CAMK2N1, SOAT2, MAP1LC3B, NPDC1, CEBPB, ABL2, NR4A2, SPRR2D, MT1E, RPP21, ACSS2, MBOAT7, UROD,
RPS7, THEM6, RPS27, AIG1, LPXN, SLC6A8, MCRIP1, GADD45GIP1, SAT2, SBSN, MAP1LC3B2, FKBP2, SLC2A6, HMGCS1, EIF3G, ETV5, CLCN7, COX6A1, PDLIM4, SPCS1, SYTL3, GET3, OCIAD2, NR4A3, EXOSC4,
BAX, TRMT112, G0S2, KRT34, NSDHL, SLC2A3, CCDC85B, LYPLA2, AGTRAP, RHBDD3, PYCR1, HPCAL1, SMIM29, GPNMB, GIT1, FAM174C, CD22, KRT18, UBASH3A, TPST1, DCAF7, EMP3, ARPC1B, HSPA8, ID3,
SERPINB8, MGLL, PPP1R15A, CTU1, DDIT3, AP5Z1, GUK1, LY6E, TRPV2, TPD52L2, TSC22D4, NR4A1, B4GALT5, LAMTOR1, MCRIP2, TXN2, SIRT2, UNC13A, PI4K2A, P2RX5, CXXC1, CTSD, PCYT2, LMBR1, IFI16,
NDUFB9, SEC61A1, DPM3, PSMA5, BEX2, SPHK1, MICA, NFKBIB, DNTTIP1, SLC39A1, MVK, EMC7, CMTM6, ZNF622, RPS24, CTSA, TRIML2, RAB29

Decreased expression (260):
TPM1, EDN2, PDLIM1, CPA4, CLU, POTEF, TMSB4X, RRM2, ACTG1, MAGED1, CLPTM1L, TUBB, STMN1, HSPB1, SERPINE1, FOXS1, WNT11, CXCL14, REXO2, CALM2, JPT1, SPARC, CENPM, COL1A1, TK1,
TAGLN, PCLAF, GSN, MYL6, KRT80, SYNPO, LOXL4, PFDN1, S100A2, RBP1, GADD45B, CRABP2, SLC12A7, SERPINH1, MARCKSL1, PDLIM7, FSTL1, TCP11L1, CLDN4, HNRNPD, CALR, LOXL1, VPS72, MCM3, TMEM37,
CRIP2, S100A10, PRDX1, CCDC167, COL16A1, CDCA3, DHRS2, TUBB4B, PDXK, TUBA1B, MXD3, SPTAN1, GPX1, RBM3, GSTM4, LMCD1, YWHAH, THY1, TNNI3, APOBEC3B, UBE2C, MYH9, C1orf198, TMEM106C, HDLBP,
MFAP2, TYMS, ROGDI, APLP1, MAB21L4, SUMO2, NXN, IDH2, PPM1G, TUFT1, TUBA3C, TCF19, CSDC2, EEF1A2, PNKP, RNASEH2C, TNNT1, CAVIN1, FOXO6, SAMD11, FDXR, CCDC80, CSE1L, ANXA2, PIF1,
FOLR2, ALOX5, KRT17, NES, FSCN1, CENPF, UNC13D, ACKR3, CNPY4, HNRNPA2B1, DNMT1, SNRNP70, DBNL, SPAG5, KIF20A, RPS28, GINS2, PDZD2, CLIC3, LAMA5, JUP, APEX1, CIRBP, DNAJB2, PHPT1,
GLIPR2, GPC1, TUBB2B, TUBG1, EDIL3, PLEKHG3, TP53I3, MOB3B, MN1, ZDHHC12, ANXA8L1, LONP1, SOCS1, LRRN1, CDCA8, ARHGEF40, POLR1A, SPACA6, CREB3L1, MCM7, NUDT16L1, RAB15, ZNF467, MRPL33, CNN1,
DYSF, MYBL2, GAMT, NREP, HNRNPAB, NCAPH2, NAA38, YWHAQ, ADGRG1, ESYT1, PTRHD1, TFDP1, BIRC7, NOTCH3, SH3BP5, BIRC5, UCP2, GALNT2, WNT5B, TOP2A, RING1, MELK, POLA2, CAPNS1, NANOS3,
CLSPN, LUC7L, SEMA3B, WDR18, SERPINB6, CDK1, KRT8, MICALL2, MINDY4, KIF4A, CSDE1, AP2A1, SMTN, CKAP5, PLCE1, RRAS, BMP1, NME3, FXYD6-FXYD2, PALM, TLN1, LRIG1, MTA3, CDKN2C, SAC3D1,
SMAD3, OST4, PCBP4, SMARCB1, MYL9, UBA1, EIF4A2, MCM6, TAGLN2, UQCC2, CALD1, KIF5B, PLCXD1, TNS3, TNNT2, MMP23B, UACA, C1QTNF12, DSN1, WFS1, ANAPC11, CGB8, DPYSL3, BMP4, HYLS1,
ACADVL, HNRNPDL, MMP24, AP2M1, KLC1, SLBP, DDAH2, CTNND1, MOV10, ASPHD2, SRSF2, TPST2, MYH10, NAP1L1, DEPDC1B, HMGB2, XPO1, ALPK2, CKAP4, C1orf122, CBX5, TP53I11, CCNE1, ZWINT, TEDC2,
UGP2, ENAH, YWHAE, KTN1, RHOBTB3, MCM5, CPSF1, DYNLL1, RAP1GDS1, C1QTNF2
